Organism: Mus musculus
Source: Enrichr library HDSigDB Mouse 2021
Set type: gene signatures collected for Huntington's disease research
Resource: https://www.hdinhd.org/

Genes (154):
Lipa, Slc27a2, Apcdd1, Ugp2, Kcnb1, Nsmce2, Cux1, Nab2, Laptm4b, Ppp3ca, Ank1, Endog, Entpd4, Fndc10l, Cndp2, Nnt, Kcnh2, Ggh, Flywch1, Nras, S100a10, Slc29a2, Atp13a2, Slk, Ralb,
Spsb4, Mmd2, Nfix, Elovl2, Arpp21, Calm3, Pofut2, Ankrd24, Bola2, Maged2, Wasf1, Irf3, Gpm6a, Ptpn12, Eci3, Snx19, Otud7b, Lclat1, Slco3a1, Snca, Gpr85, Ccdc136, Commd9, Snx21, Id2,
Calm2, Dusp22, Selenon, Nudt4, Stx17, Stard5, Med31, Cd34, Ppp1r3c, Leng1, Ralgds, Fkbp9, Tgfb2, Gng10, Enc1, Comtd1, Fbxo2, Ldha, Nipal2, Pcdhb3, Dnajb2, Eml3, Lamp5, Uckl1, Fgf13,
Cacna2d1, Tmem158, Ccn3, Ramp1, Nfib, Socs2, B4galt7, Myt1l, Arl4a, Epb41l3, Ermp1, Jun, St3gal6, Ehbp1l1, Scyl1, Ddx5, Dab2ip, Kcnd2, Tnrc6a, Larp7-ps, Klc4, R3hcc1, Camk4, Tpd52l1, Iqgap1,
Fundc2, Sorcs3, Smim11, Abcg4, Rnf2, Usp1, Mindy1, Dut, Cadps2, Ddit3, Clpp, Magi1, Rasgrp2, Gusb, Abracl, Sorcs2, Fmc1, Slc39a13, Gfer, Pou6f1, Egfl7, Chst1, Plppr4, Chkb, Srpk2,
Dgat1, Sfxn4, Eif3e, Scn2a, Shfl, Slc35h1, Sema6c, Map4k5, Fxyd7, Pacsin2, Bcl11b, Manba, Ccnd1, Crim1, Afg1l, Gpd1, Tgfb3, Khdrbs3, Egr1, Kcnmb2, Cstb, Calm1, Fastkd1, Cyfip1, Slc4a3,
Rbfox3, Ptk2b, Syngr3, Mylk

Set: Hippocampal (Sst+), Cingulate (Pvalb+) And LGN Interneuron Gene Module PMID19638972
Study: PMID:19638972
